Organism: Homo sapiens
Source: Enrichr library LINCS L1000 Chem Pert
Set type: genes differentially expressed after treatment with a drug or compound
Resource: https://clue.io/

Up-regulated or higher (36):
AASS, ADD3, ANKRA2, APOE, C19orf53, CASC3, CASP1, CAV2, CD86, CEP76, CETN1, COIL, COLGALT2, CUL9, DCAF11, DCAF6, DNAH17, EPHA3, GATA1, GGA1, GHR, GPR65, GTF2H3, HNRNPH2, IFT122,
ITM2B, KAT7, KHDRBS3, KIF18B, LARP1, LHX2, LST1, PAX4, PRY, TANK, TCP11L1

Down-regulated or lower (11):
- ADCK2 (aarF domain containing kinase 2)
- AGPAT4 (1-acylglycerol-3-phosphate O-acyltransferase 4)
- AMDHD2 (amidohydrolase domain containing 2)
- ARHGAP25 (Rho GTPase activating protein 25)
- CACNB1 (calcium voltage-gated channel auxiliary subunit beta 1)
- CCL5 (C-C motif chemokine ligand 5)
- CLCNKB (chloride voltage-gated channel Kb)
- DCAF8 (DDB1 and CUL4 associated factor 8)
- FOSL1 (FOS like 1, AP-1 transcription factor subunit)
- GNAT1 (G protein subunit alpha transducin 1)
- NRIP3 (nuclear receptor interacting protein 3)

Gene list: CPC008 A375 6H-BRD-A12633378-10.0
